Gene list: Key Identified Male Osteoporosis GSE159121 1
Species: Homo sapiens
Database: Enrichr library RNAseq Automatic GEO Signatures Human
Study: GSE159121
Set type: genes differentially expressed between conditions of a GEO RNA-seq study

Up-regulated or higher (250):
A2M, ABI3, AC074019.2, ACCS, ADARB2, ADGRE5, ADGRG5, AF011889.5, AGAP1, AHI1, AL513122.1, ALAS2, ANKRD20A11P, ANKRD20A5P, APOL6, ARPIN, ARVCF, ATP9A, B3GAT1, B4GALT5, BCAT1, BCL2L2-PABPN1, BPGM, BTG1P1, BTN3A2,
BX004987.1, C1orf21, C6orf132, CCDC144CP, CCL4, CCNL2P1, CD300A, CD7, CDC45, CDH12, CDKN1C, CDRT4, CH507-42P11.8, CHST2, CLDND2, CLEC12A, CLEC1B, CLIC3, CMKLR1, COMMD7, CPM, CRIPTO3, CST7, CTB-75G16.1, CTD-2192J16.17,
CTPS1, CYB561, CYP27C1, CYP4F29P, CYP4F35P, CYTH2, CYTH3, DDX60, DGKQ, DLG5, DNAH12, DPY30, DTHD1, DYRK1B, EBF4, EIF5A2, EOLA2, EOMES, ERICH3, F2RL2, FAM27E3, FAM3B, FANCD2OS, FAR2P1, FCGR3A,
FCGR3B, FCRL3, FCRL6, FKBP11, FMNL2, FTH1P22, FXYD3, GBP1, GBP4, GBP5, GFI1, GFOD1, GFPT2, GGN, GJC1, GK5, GPR68, GZMA, GZMB, HAGH, HBA1, HBA2, HBB, HCG4P5, HCRTR1,
HDIP1, HELZ2, HIVEP3, HMGB1P39, HMGB1P8, HOGA1, HSH2D, IDSP1, IFI27, IGFBP2, IKBKGP1, IL12RB1, IL18RAP, IL2RB, INCENP, INSYN2B, IRF6, IVD, JAKMIP2, KCNA6, KCNJ5, KCTD5, KIF19, KIR2DL3, KIR2DP1,
KIR3DX1, KLF1, KLRF1, KRT17P8, KRT8P48, LAP3, LGR6, LILRA4, LILRB1, LINC02898, LLNLF-187D8.1, LPCAT1, LRRC49, LYAR, MAPK7, MARCO, MPP4, MRPL10, MSC, MTCYBP14, MTMR9LP, MTSS1, MYO18B, NAA50, NALF1,
NBPF12, NBPF26, NCALD, NCAM1, NCR3, NEURL1, NKG7, NLRP2, NOSTRIN, NPR3, NUDT9, ORC6, OSBPL5, PAK6, PCDH1, PDCD1, PDIA3P1, PDILT, PDZD11, PDZD4, PFKFB3, PGCKA1, PHOSPHO1, PITX1, PKMYT1,
PLA2G4C, PLEKHD1, POLR2J, POMZP3, PPM1L, PRF1, PRSS1, PRSS57, PYHIN1, RAB39A, RAD51, RAP1GAP2, RNF144B, RNF213, RP1-228P16.1, RP11-1070B7.1, RP11-111M22.2, RP11-15G8.1, RP11-17E4.1, RP11-250H24.2, RP11-295K3.1, RP11-345P4.6, RP11-353N4.5, RP11-434D12.1, RP11-463D19.2,
RP11-536L3.4, RP11-686D22.10, RP11-692N5.2, RRBP1, RUMY1, RUMY4, RUNX3, RYR2, S1PR5, SEC14L6, SELENBP1, SH2D2A, SHOX, SLC1A4, SLC2A4, SLC4A1, SLFN13, SMIM13, SNAPC3, SNX18P13, SNX18P3, SPDYA, SPMIP5, SPN, SPON2,
SPTLC2, SRGAP2B, SYNE1, SYNM, TBX21, TCAF2P1, TERF1, TFCP2L1, TMEM130, TMPRSS2, TMPRSS3, TMTC1, TNFRSF6B, TSPOAP1, TTC23, UBALD1, WASHC1, XPNPEP2, YES1, YPEL1, ZBP1, ZBTB49, ZBTB9, ZNF100, ZNF485

Down-regulated or lower (250):
AC008268.2, ADAMTS6, ADAMTSL2, ADPRM, ALS2CL, AMIGO1, APBB1, APOO, AQP3, ASCL5, ATP23, AXIN2, AZIN2, BACH2, BAG3, BLOC1S5-TXNDC5, BMS1P7, BTLA, BTN2A3P, C1orf115, C1orf122, C6orf163, CA6, CACHD1, CACNA1I,
CAMK4, CAMSAP2, CAND2, CASK, CBR3, CCNB1IP1, CCR6, CCR7, CD19, CD200R1, CD248, CD79A, CD79B, CDC50B, CDHR1, CDK14, CEP72, CES1, CHMP7, CLUHP3, CNR1, COCH, COL11A2, COL4A3, COL4A4,
COL5A2, COL6A1, COL6A3, COL8A2, COL9A2, CPAMD8, CR2, CRIP2, CSGALNACT1, CTC-432M15.3, CTD-2547E10.6, CTD-3092A11.3, CXCR5, DBH, DCHS1, DDX11L10, DGKA, DIRC3, DTX1, DUSP16, EBF1, EEF1B2, EEF1G, EFCAB13, ENPP7P1,
EPHX2, EPM2A, ERAP2, ETHE1, F5, FASTKD1, FBLN2, FCHSD2, FCMR, FO538757.1, FOXP1, GALNT12, GARRE1, GCHFR, GDF7, GKAP1, GOLGA8B, GPRASP1, GRAP, GTF2A1L, HAL, HAPLN3, HIBADH, HKDC1, HLA-DOB,
HLA-DPA2, ID3, IGHM, IQUB, ISM1, ITGA6, IZUMO4, KBTBD11, KCNH2, KHDRBS2, KICS2, KRT18, LEF1, LEPROTL1, LIG1, LIMS2, LRP6, LRRC24, LTA4H, LY9, LYPLAL1, MAGEF1, MAN1C1, MED12L, MEGF6,
MORC1, MRPL23, MRPS27, MS4A1, MTUS1, N4BP3, NBPF8, NELL2, NLGN2, NOG, NOP16, NOSIP, NR3C2, NRCAM, NTPCR, PAIP2B, PARM1, PATJ, PC, PDE3B, PDK1, PDPR, PDXP, PEBP1, PEX6,
PHC1P1, PI16, PI4KAP1, PKNOX2, PKP4, PLEKHG4, PLGLB2, PLPP6, PNOC, PODXL2, POLR3G, PPM1M, PPP1R35, PPP1R3E, PRDM2, PRR4, PTRHD1, RAB3IP, RAB4B-EGLN2, RALGPS2, RASA4CP, RASGRF2, RBAK-RBAKDN, RCAN3, RFLNB,
RFX7, RGPD1, RGS10, RHPN1, RP1-153P14.3, RP11-141C7.2, RP11-206L10.8, RP11-29H23.7, RP11-371A22.1, RP11-562I5.2, RP11-864I4.1, RP5-1187M17.10, RP5-862P8.2, RPL10, RPL13, RPL18A, RPL19, RPL34, RPL35, RPL5, RPS20, RPS21, RPS27, RPS27A, RPSA,
SARDH, SELENOM, SEPTIN10, SERINC5, SESN3, SHROOM1, SIRPG, SLC26A11, SLC35F3, SLC7A8, SPAG8, SPC25, SPIN3, SPNS3, STMN3, SUSD3, SYPL1, TCEA3, THRA, TMCO5B, TMEM14C, TMEM176A, TMEM176B, TMEM191B, TMEM42,
TNFRSF10D, TNFRSF25, TNK1, TNXB, TRABD2A, TRAC, TRAJ33, TRBJ1-1, TRBV18, TRBV19, TRBV6-5, TRIM2, TRIM47, TRPM5, TXNRD3, UMAD1, VIPR1, VSIG1, ZNF154, ZNF257, ZNF32, ZNF433, ZNF772, ZNF815P, ZNF862
